CPC006 A673 6H-akt inhibitor x-24.0
Homo sapiens, Enrichr library LINCS L1000 Chem Pert

Set type: genes differentially expressed after treatment with a drug or compound
Resource: https://clue.io/

Up-regulated or higher (55):
- AAK1 (AP2 associated kinase 1)
- ABCC3 (ATP binding cassette subfamily C member 3)
- ABI2 (abl interactor 2)
- ACO2 (aconitase 2)
- ADRA1A (adrenoceptor alpha 1A)
- AGL (amylo-alpha-1,6-glucosidase and 4-alpha-glucanotransferase)
- AOX1 (aldehyde oxidase 1)
- AP1M2 (adaptor related protein complex 1 subunit mu 2)
- ARHGAP28 (Rho GTPase activating protein 28)
- ASPH (aspartate beta-hydroxylase)
- ASXL2 (ASXL transcriptional regulator 2)
- ATG9A (autophagy related 9A)
- ATP6V0B (ATPase H+ transporting V0 subunit b)
- BATF (basic leucine zipper ATF-like transcription factor)
- BBS4 (Bardet-Biedl syndrome 4)
- CAMK2G (calcium/calmodulin dependent protein kinase II gamma)
- CAPZA2 (capping actin protein of muscle Z-line subunit alpha 2)
- CASC3 (CASC3 exon junction complex subunit)
- CBFA2T2 (CBFA2/RUNX1 partner transcriptional co-repressor 2)
- CCHCR1 (coiled-coil alpha-helical rod protein 1)
- CD4 (CD4 molecule)
- CHRDL1 (chordin like 1)
- COMT (catechol-O-methyltransferase)
- CREB3L1 (cAMP responsive element binding protein 3 like 1)
- DNAH17 (dynein axonemal heavy chain 17)
- DNAI2 (dynein axonemal intermediate chain 2)
- DNAJC4 (DnaJ heat shock protein family (Hsp40) member C4)
- DNASE1L1 (deoxyribonuclease 1 like 1)
- DNTTIP2 (deoxynucleotidyltransferase terminal interacting protein 2)
- DOCK9 (dedicator of cytokinesis 9)
- DSG2 (desmoglein 2)
- DUSP7 (dual specificity phosphatase 7)
- DYRK1B (dual specificity tyrosine phosphorylation regulated kinase 1B)
- EBAG9 (estrogen receptor binding site associated antigen 9)
- EPHA3 (EPH receptor A3)
- EPS15 (epidermal growth factor receptor pathway substrate 15)
- EPS8L1 (EPS8 signaling adaptor L1)
- ERBB3 (erb-b2 receptor tyrosine kinase 3)
- ESM1 (endothelial cell specific molecule 1)
- FOXG1 (forkhead box G1)
- GPR65 (G protein-coupled receptor 65)
- IFNA2 (interferon alpha 2)
- IL16 (interleukin 16)
- KCND3 (potassium voltage-gated channel subfamily D member 3)
- KPNB1 (karyopherin subunit beta 1)
- LOC440434
- NAXD (NAD(P)HX dehydratase)
- NMT1 (N-myristoyltransferase 1)
- NOTCH1 (notch receptor 1)
- PYY (peptide YY)
- RBMX (RNA binding motif protein X-linked)
- STK39 (serine/threonine kinase 39)
- STX1A (syntaxin 1A)
- UBQLN2 (ubiquilin 2)
- ZNF79 (zinc finger protein 79)

Down-regulated or lower (69):
DAXX, ABHD5, EPOR, KLHL26, NCR3, HUS1, H2AC11, GNA15, KAT7, COL4A3, DDR2, MAP2K2, ATXN2L, TANC2, STAMBP, COPS8, LILRA6, GGA2, DMWD, YIPF1, DMP1, CDK10, ST3GAL6, MTMR7, RARB,
KHDRBS3, BMP10, IGFBP1, CSNK2A2, ARID1A, CHRNG, IL13RA1, C1orf35, C6orf62, HUNK, LDAH, NPEPL1, CACNA1I, ZNF355P, ATP5MJ, PDIA6, CALML5, DMTF1, CYP51A1, KRAS, ECEL1, ZNF492, CPN2, DDX18, PRY,
TALDO1, APBA1, ITGB3, CALHM2, FBXO9, BZW1, ABR, KRT31, NRG1, NPBWR2, RAB11FIP2, PMPCA, NR2F6, PNLIPRP2, TM9SF1, ARHGEF18, LHFPL6, IGFBP2, ANO10
